Organism: Homo sapiens
Source: Harmonizome dataset NIBR DRUG-seq U2OS MoA Box Gene Expression Profiles
Set type: drug perturbation
Association: gene-drug perturbation associations by differential expression of gene following drug perturbation
Measurement: gene expression by RNA-seq

Increased expression (25):
- HDAC5 (histone deacetylase 5)
- MYL2 (myosin light chain 2)
- CRYAB (crystallin alpha B)
- SCARA3 (scavenger receptor class A member 3)
- ARPC1B (actin related protein 2/3 complex subunit 1B)
- ATP6V0B (ATPase H+ transporting V0 subunit b)
- TGM2 (transglutaminase 2)
- RPS11 (ribosomal protein S11)
- SERPINE1 (serpin family E member 1)
- CMTM3 (CKLF like MARVEL transmembrane domain containing 3)
- CKB (creatine kinase B)
- GUK1 (guanylate kinase 1)
- CLPTM1L (CLPTM1 like)
- ID3 (inhibitor of DNA binding 3)
- ITGB5 (integrin subunit beta 5)
- KISS1 (KiSS-1 metastasis suppressor)
- TMEM160 (transmembrane protein 160)
- APOBEC3B (apolipoprotein B mRNA editing enzyme catalytic subunit 3B)
- SYTL3 (synaptotagmin like 3)
- VGLL4 (vestigial like family member 4)
- TMEM45A (transmembrane protein 45A)
- TIMP1 (TIMP metallopeptidase inhibitor 1)
- JPT1 (Jupiter microtubule associated homolog 1)
- PPDPF (pancreatic progenitor cell differentiation and proliferation factor)
- RHOC (ras homolog family member C)

Decreased expression (8):
- SNAPC1 (small nuclear RNA activating complex polypeptide 1)
- S100A10 (S100 calcium binding protein A10)
- TMSB4X (thymosin beta 4 X-linked)
- ARMCX2 (armadillo repeat containing X-linked 2)
- COTL1 (coactosin like F-actin binding protein 1)
- CWC25 (CWC25 spliceosome associated protein)
- PHLDA2 (pleckstrin homology like domain family A member 2)
- GLIPR2 (GLI pathogenesis related 2)

Gene set: AC-83-LN99_0.1uM
Dose=0.1uM, CID 14335632, Lymphangiogenesis Inducer;Lymphangiogenesis Inducers targeting PRKCA, RASGRP3 (Novartis, 14335632)
Link: https://pubchem.ncbi.nlm.nih.gov/compound/14335632
